Organism: Homo sapiens
Source: Enrichr library LINCS L1000 Chem Pert
Set type: genes differentially expressed after treatment with a drug or compound
Resource: https://clue.io/

Up-regulated or higher (118):
ABCE1, ADCY2, ADH5, ADRA2C, ANK1, ANXA2P1, APEH, AQP1, ASRGL1, ATG4B, ATP5PF, ATP6V1E1, BSPRY, BTBD7, BTF3P11, CALM3, CAPRIN1, CCDC86, CCL17, CCL25, CDC14B, CDH3, CDHR1, CDK10, CEP68,
CEP76, CLEC16A, CLU, CMPK1, COCH, COQ8A, CPD, CPNE3, CTDP1, CYP2W1, DDX28, DICER1, DNAJC6, DNMT1, DTNA, ECEL1, ENPP1, ENSA, ERLIN1, FBXL12, FNBP1, FRZB, GABPB1, GRID2, GRK4,
GYG2, HAVCR1, HAX1, HBB, HNRNPA3, HSP90B1, HSPH1, HUNK, HUS1, IER3IP1, IFT81, IGFBP1, IGHM, IL17RC, INF2, ING1, INHBE, ITGA4, KLHL21, KNL1, KXD1, LGMN, LOXL1, LPCAT4, MAIP1,
MAP2K2, MEIS3P1, MELK, MIA2, MPC2, MT1G, MTMR7, NAXD, NBR1, NCR3, NPHP4, NREP, NRP1, PATJ, PDE4DIP, PHGDH, PKP3, PLCE1, POU3F2, PPAN, PPFIBP2, PPIA, PTGDR, PTK2B, PTMA,
REEP4, RFC2, RITA1, SFRP1, SLC19A4P, SLC27A3, SNCA, SPDL1, STIMATE, STX1A, SYNRG, TBX10, TRIM38, UBE2L6, UBE3B, VWA7, YIPF1, ZNF586

Down-regulated or lower (79):
ABHD5 ACO2 ADK AIMP2 AP3S2 APPBP2 ASGR2 ASMTL-AS1 ATP6V0E1 ATXN7L1 B4GALT1 BABAM2 BAHCC1 BEND5 BET1 BHMT2 BLK BUB1 C2orf72 CA4 CACTIN CAMK2B CD68 CDH2 CDKN1C
CHD7 CHRNG CLIC4 COL19A1 CSF1 CTNND1 CTTN CYP2A7 DDX17 DNAJC16 DNAJC2 DPM3 DSP EFNA4 EIF4EBP1 EPAS1 ERG28 FDFT1 GABRA4 GATA3 GCAT GDPD5 GOLPH3 GPAA1 GZMB
H2BC5 HDAC6 HSD17B11 IARS2 ICAM3 IKBKE IL15 INHBA LAMA3 LCOR LPAR2 LYRM1 NR1H2 NR3C1 NR3C2 PCM1 QTGAL RAC2 RREB1 SGF29 SLC26A1 TBC1D31 TSR3 UBE2J1 WASHC3
ZNF821 ZNF83 ZNF862 ZNF91

Set: CPC006 NOMO1 6H-b675700.cdx-0.04
